genistein-1015
Homo sapiens, Harmonizome dataset CMAP Signatures of Differentially Expressed Genes for Small Molecules

Set type: small molecule perturbation
Association: gene-small molecule associations by differential expression of gene following small molecule perturbation
Measurement: gene expression by microarray

Increased expression (100):
- ADAP1 (ArfGAP with dual PH domains 1)
- AGFG1 (ArfGAP with FG repeats 1)
- ALDH6A1 (aldehyde dehydrogenase 6 family member A1)
- ALDOC (aldolase, fructose-bisphosphate C)
- ALOX15 (arachidonate 15-lipoxygenase)
- AP3D1 (adaptor related protein complex 3 subunit delta 1)
- APBB3 (amyloid beta precursor protein binding family B member 3)
- ATXN2L (ataxin 2 like)
- BORCS6 (BLOC-1 related complex subunit 6)
- BTN2A2 (butyrophilin subfamily 2 member A2)
- CA11 (carbonic anhydrase 11 (inactive))
- CABIN1 (calcineurin binding protein 1)
- CDADC1 (cytidine and dCMP deaminase domain containing 1)
- CNGB3 (cyclic nucleotide gated channel subunit beta 3)
- DALRD3 (DALR anticodon binding domain containing 3)
- DNAJC28 (DnaJ heat shock protein family (Hsp40) member C28)
- DZANK1 (double zinc ribbon and ankyrin repeat domains 1)
- EGR3 (early growth response 3)
- ETS2 (ETS proto-oncogene 2, transcription factor)
- F12 (coagulation factor XII)
- FAM131A (family with sequence similarity 131 member A)
- FKBP15 (FKBP prolyl isomerase family member 15)
- GADD45B (growth arrest and DNA damage inducible beta)
- GK3 (glycerol kinase 3)
- GLE1 (GLE1 RNA export mediator)
- GPM6B (glycoprotein M6B)
- GRK5 (G protein-coupled receptor kinase 5)
- GUCY1A2 (guanylate cyclase 1 soluble subunit alpha 2)
- HFE (homeostatic iron regulator)
- HLA-J (major histocompatibility complex, class I, J (pseudogene))
- HOXB6 (homeobox B6)
- ICAM1 (intercellular adhesion molecule 1)
- JHY (junctional cadherin complex regulator)
- KLHL18 (kelch like family member 18)
- LOC157562
- LPIN1 (lipin 1)
- LRIG1 (leucine rich repeats and immunoglobulin like domains 1)
- LYRM9 (LYR motif containing 9)
- LZTR1 (leucine zipper like post translational regulator 1)
- MED16 (mediator complex subunit 16)
- MGC12488
- MTAP (methylthioadenosine phosphorylase)
- MTRF1L (mitochondrial translation release factor 1 like)
- MYL4 (myosin light chain 4)
- NAB2 (NGFI-A binding protein 2)
- NBL1 (NBL1, DAN family BMP antagonist)
- NF2 (NF2, moesin-ezrin-radixin like (MERLIN) tumor suppressor)
- NFE2L3 (NFE2 like bZIP transcription factor 3)
- NPFFR1 (neuropeptide FF receptor 1)
- OBSCN (obscurin, cytoskeletal calmodulin and titin-interacting RhoGEF)
- PACS1 (phosphofurin acidic cluster sorting protein 1)
- PDE12 (phosphodiesterase 12)
- PDE4DIP (phosphodiesterase 4D interacting protein)
- PIM2 (Pim-2 proto-oncogene, serine/threonine kinase)
- POLR3G (RNA polymerase III subunit G)
- PPP2R2B (protein phosphatase 2 regulatory subunit Bbeta)
- PRDM9 (PR/SET domain 9)
- PRDX2 (peroxiredoxin 2)
- PSEN2 (presenilin 2)
- PSMD9 (proteasome 26S subunit, non-ATPase 9)
- PTGES (prostaglandin E synthase)
- RALGDS (ral guanine nucleotide dissociation stimulator)
- RCAN1 (regulator of calcineurin 1)
- RDH11 (retinol dehydrogenase 11)
- RGS3 (regulator of G protein signaling 3)
- RPGRIP1L (RPGRIP1 like)
- RSPH14 (radial spoke head 14 homolog)
- RTEL1 (regulator of telomere elongation helicase 1)
- SAPCD1 (suppressor APC domain containing 1)
- SENP3 (SUMO specific peptidase 3)
- SFI1 (SFI1 centrin binding protein)
- SLC16A3 (solute carrier family 16 member 3)
- SLC25A16 (solute carrier family 25 member 16)
- SMA4
- SND1-IT1 (SND1 intronic transcript 1)
- SPACA9 (sperm acrosome associated 9)
- SPTLC2 (serine palmitoyltransferase long chain base subunit 2)
- SRD5A3 (steroid 5 alpha-reductase 3)
- STK17A (serine/threonine kinase 17a)
- TAF1C (TATA-box binding protein associated factor, RNA polymerase I subunit C)
- TAOK1 (TAO kinase 1)
- TCHH (trichohyalin)
- TGFA (transforming growth factor alpha)
- TJAP1 (tight junction associated protein 1)
- TLR5 (toll like receptor 5)
- TMEM242 (transmembrane protein 242)
- TNFAIP3 (TNF alpha induced protein 3)
- TOP3A (DNA topoisomerase III alpha)
- TRAK1 (trafficking kinesin protein 1)
- VAMP2 (vesicle associated membrane protein 2)
- VPS53 (VPS53 subunit of GARP complex)
- WHRN (whirlin)
- ZCCHC24 (zinc finger CCHC-type containing 24)
- ZFAND5 (zinc finger AN1-type containing 5)
- ZNF10 (zinc finger protein 10)
- ZNF287 (zinc finger protein 287)
- ZNF639 (zinc finger protein 639)
- ZNF76 (zinc finger protein 76)
- ZNF79 (zinc finger protein 79)
- ZXDB (zinc finger X-linked duplicated B)

Decreased expression (97):
ABCC5, ABHD4, ACVR2B, ACYP2, ADGRL2, ADORA2B, AEN, AGPAT3, AKAP12, ALOX12P2, ARID3A, ARL15, ASPSCR1, BBS7, BCL9, BICRA, BMP4, CAPN15, CCNO, CCZ1B, CIDEC, COL9A2, CSTA, CYP1A1, DNAJC24,
EFHD1, EHD3, EPHA4, FER, FOXRED2, GABPA, GALK1, GJA1, GNE, H2AC14, HPSE, ITPKB, KAT2A, KCNS3, KCTD20, LAMB3, LINC00339, LMBR1L, LMNB1, LNPEP, LOC730101, LYPLA2P1, MAP3K1, MAP3K2, MATCAP2,
MBTPS2, MCC, METTL16, MEX3C, MFHAS1, MFSD11, MKLN1, MNT, NALF2, NUAK1, P3H1, PBLD, PCNX4, PEX12, PGAP1, PHLDA3, POTEKP, PRMT7, PTBP2, PTDSS2, RABL6, RBL1, RGS17, RHPN1-AS1, SALL2,
SHARPIN, SLC25A40, SLC6A14, STARD5, STBD1, SUPT3H, SYCP2, SYT17, TNFSF13, TOGARAM1, TRMT13, TRMU, VAV3, YJU2B, ZBTB3, ZCWPW1, ZNF226, ZNF280D, ZNF408, ZNF668, ZNF721, ZNF770
